Gene list: LJP006 A549 24H-linifanib-10
Species: Homo sapiens
Database: Enrichr library LINCS L1000 Chem Pert
Set type: genes differentially expressed after treatment with a drug or compound
Resource: https://clue.io/

Up-regulated or higher (236):
CCDC88C, SPON1, ETS2, THAP12, ZNF12, BST2, USP12, KRT23, CWH43, TNFAIP3, S100A2, MMP10, FOXJ3, RYBP, CDK5R1, BCL10, GAS7, GRB14, APOD, BANK1, SFN, SATB1, TMPRSS2, STK17B, RSBN1,
TSC22D3, SLC19A2, TACSTD2, FNBP1, SERTAD2, PAPOLA, SLC25A36, PLEKHF2, DDX3Y, B3GNT2, CCNT2, KRT19, MEX3C, KLF4, AKAP8L, TUFT1, ATP2C1, EGR3, IRF8, CXADR, HEXIM1, LMO2, CD79A, C7, LOC100506935,
WAPL, TXNIP, CDC42, DUSP7, CXCL8, CLIC5, IL7R, SLC30A1, GSTT1, CBLL1, SERPINA3, KRT6B, OLFM1, UGCG, WWP1, RNF6, CDK17, CST3, HOXA10, ACP3, EED, EGR1, GNAI1, TSPAN7, H2BC8,
TCF4, HLA-B, CPVL, BIRC3, CTSH, CLDN8, GLUL, FBXO11, EIF1AY, KLK6, SPTLC2, DPT, IGFBP7, ACKR1, GPNMB, RLF, ADH1B, MT1E, DYRK2, PPM1B, RNASE1, RCOR1, FGF9, ELL2, CXCL13,
MMP7, VPREB3, KRT5, KDM3A, EMP1, KRT6A, KRT14, INSM1, FOXO1, ARPP19, MT1X, SELENOP, NUDCD3, RBM7, PRR7, EPCAM, FEM1B, CUX2, SNRK, MTF2, SLC1A1, GSN, ITPRID2, CSGALNACT2, VGLL4,
CALB1, FUCA1, GADD45A, FBLN1, TLE4, GADD45B, LEF1, DYRK1A, GNA13, A2M, RTN1, ZNF14, PI3, WIF1, HIVEP1, GAD1, IDI1, EPHA3, MKRN1, STK17A, GRIA2, TUBB2A, BCL6, DUSP6, PRDX2,
ADCY1, DDHD2, PMAIP1, DR1, PFKFB3, KLK10, NMU, MAFF, HIGD1A, CYTH1, FASTKD5, SUCO, TRAF5, ANXA3, RPIA, NTRK2, CLDN5, RAE1, CCDC6, CXCL14, IFITM1, MAPKAPK2, KLF10, STXBP6, H1-2,
RAB11FIP1, RNF11, DAXX, FLI1, CD1E, PLEKHB2, FXYD3, ZNF184, SPARCL1, KIF5B, ENC1, TFAM, CPM, PDP1, CD59, CNOT8, GATA2, NUDT4, CCL19, SOX4, ARMC8, WDR47, BHLHE40, IGLL1, MME,
FRS2, ARAP2, RBM25, TP53BP2, USP7, RNMT, ZBTB10, DUSP14, ATP2B1, PELI1, ABI1, CA1, CCNG2, MAFB, TGFBR2, IP6K2, NFIL3, ZNF468, ENPP2, NUP58, LY75, LCN2, HLA-F, TSPAN13, G0S2,
PTPRN2, ATP6V0B, DNTT, ATF3, PDE2A, HSPA13, MMP9, CDKN2AIP, RMND5A, VCPKMT, ENPP4

Down-regulated or lower (107):
FOCAD WSB2 KRT7 SMARCA1 FST ABCG2 KEAP1 EMG1 RXYLT1 WASHC3 ABCA1 ELOVL6 GYG1 GATM ABCC6 SLC25A11 SLC38A1 FAM216A ERGIC2 CDC25B IPO4 TRIP13 FKBP11 ARFIP2 RAB4A
SKIC2 NRP1 DESI1 FNDC3B SPG11 COG4 TRIP6 NLRP2 MID1 NAV2 DUSP5 GINS1 NQO1 MRPL12 POLG2 AMIGO2 MX1 FADS1 MCM7 MSRB1 ANKRD36B ACOX2 WWTR1 MEA1 PNMA2
CA12 RECQL OAS1 INA MAF HMGA2 TNFRSF1A BRCA1 PPP2R3C ADGRE5 IGFBP4 NT5E RBPMS PLAAT3 LXN IFI44L AOPEP ORC3 RRM2 IL11RA PLIN2 SPATS2L LAPTM4B DKK1 TRIM16
TSEN2 TFPI2 ALDH3A2 NEB PCM1 COA3 NUPR1 KCNJ16 MPV17 TMEM223 ADGRG6 ALDH3A1 CD44 ASCC3 SRGN FAM13A FHL1 POP4 NIBAN1 BEX3 COA4 SERPINE2 TMEM135 PRORP COQ9
ABCC3 RFC5 POP5 CEP15 TIMM9 AARS1 CEP55
